Organism: Homo sapiens
Source: Enrichr library LINCS L1000 Chem Pert
Set type: genes differentially expressed after treatment with a drug or compound
Resource: https://clue.io/

Up-regulated or higher (105):
GPX3, TCN1, SDC4, VEGFA, FADS1, RRAGD, ERG28, MSMO1, CD9, CEACAM5, BNIP3L, COXFA4L2, ALDOC, MXI1, AMDHD2, LSS, PERP, TPM2, PDZK1IP1, PBXIP1, S100A7, SC5D, IDS, ATP6AP1, GLRX,
SCD, TSPAN31, UGDH, PGK1, LGALS3, SLC1A1, MLPH, PPP1R3C, ZNF292, CTSL, EGFR, TPP1, NSDHL, HMGCR, HMOX1, CCN3, FDPS, ZNF185, GRN, CAPG, GBA1LP, IDI1, ASCL1, TM7SF2, LDLR,
CD55, S100P, PPL, PHLDA1, GM2A, GULP1, DPP4, SMPDL3A, VDAC1, NPTX2, EAPP, KCNMA1, ACSL1, SULT1C2, CHI3L1, S100A9, GNS, CTSD, IL1R2, SPAG4, PDLIM5, GNPDA1, CYP51A1, UCHL1, LPCAT1,
DHCR7, RNF128, MEF2C, HSD17B7, CLIC3, HMGCS1, TSC22D3, SQLE, SPP1, DHCR24, CCNG2, NPC1, PSAP, INSIG1, PECAM1, GPR137B, PRUNE2, CTSA, OSTM1, SLC5A3, TTC39A, APOD, CD36, IDH1, BNIP3,
ENO2, UCP2, FDFT1, ALCAM, SLC6A8

Down-regulated or lower (29):
ALDH1A2, CDK1, CRABP1, CSE1L, DKK1, FABP5, GAL, GGH, GINS2, HP, ID1, IGFBP7, ITM2A, LAPTM4B, LDHB, MSX1, NEK2, NLRP2, NNMT, NOLC1, PLAC8, PRAME, PRKAR2B, PXMP2, RGS2,
SERPINA3, SKP2, SUV39H1, TPX2

Gene list: LJP005 HCC515 24H-YM-201636-1.11
